Gene set: nitisinone
Species: Homo sapiens
Database: Harmonizome dataset LINCS L1000 CMAP Chemical Perturbation Consensus Signatures
Set type: small molecule perturbation
Association: gene-small molecule associations by differential expression of gene following small molecule perturbation
Measurement: gene expression by L1000 assay

Increased expression (3):
MEF2C, KIAA1549L, SSX7

Decreased expression (4):
- SIRT3 (sirtuin 3)
- NFATC3 (nuclear factor of activated T cells 3)
- PTGER1 (prostaglandin E receptor 1)
- NHERF4 (NHERF family PDZ scaffold protein 4)
